# Flumatinib (mesylate)_A-427

Organism: Homo sapiens
Source: Harmonizome dataset Tahoe Therapeutics Tahoe 100M Perturbation Atlas
Set type: drug perturbation
Association: gene-drug perturbation associations by differential expression of gene following drug perturbation
Measurement: gene expression by RNA-seq

Flumatinib (mesylate) perturbation in A-427 cell line (Tahoe Therapeutics)

Increased expression (100):
HSP90AB1, ERRFI1, NPM1, HNRNPA2B1, ITGB1, SCD, ANXA1, NAP1L1, HSP90B1, ERO1A, KDM3A, HSPD1, SET, SERPINB2, HSP90AA1, XPO1, TPI1, HNRNPU, RRM2, HNRNPA1, SPTBN1, HSPA8, YWHAZ, TPM3, TOP2A,
MYH9, PGK1, KIF5B, DYNC1H1, PSMD2, EGLN1, CLTC, PTMA, PDK4, MDM2, ASPH, ROBO2, HDGF, ZNF292, TAF15, PTGES3, DST, CKAP5, USP9X, CSNK1A1, IPO7, CALM2, RPL3, EPHA6, P4HA1,
PDIA6, ENO1, SRRM2, HNRNPH1, EEF2, EIF4G1, ELF2, YEATS2, DNAJC5, NCKAP1, PUM2, NFE2L1, MLLT10, NAMPT, FXR1, CPOX, THOC1, MED13L, PRELID2, GASK1B, APP, TBC1D5, ARRDC3, PRKDC, MYL6,
BRWD3, TPR, NUP58, MGAT4C, TRIO, USP53, DSPP, HNRNPR, TFG, RPL4, MKI67, PNN, LDHA, BIRC6, STAG2, HLTF, EIF4B, WNK1, EEF1A1, MACF1, IGF2BP3, GFPT1, SYNE2, DNAJC13, PABPC1

Decreased expression (100):
- GAPDH (glyceraldehyde-3-phosphate dehydrogenase)
- SEMA3A (semaphorin 3A)
- TMSB10 (thymosin beta 10)
- AREG (amphiregulin)
- NLGN1 (neuroligin 1)
- FTL (ferritin light chain)
- EGR1 (early growth response 1)
- RAB7A (RAB7A, member RAS oncogene family)
- ZBTB20 (zinc finger and BTB domain containing 20)
- PDE4D (phosphodiesterase 4D)
- RPL35A (ribosomal protein L35a)
- CCN2 (cellular communication network factor 2)
- SLC38A2 (solute carrier family 38 member 2)
- SMURF2 (SMAD specific E3 ubiquitin protein ligase 2)
- RPS6 (ribosomal protein S6)
- ATP5F1B (ATP synthase F1 subunit beta)
- TEAD1 (TEA domain transcription factor 1)
- CELF2 (CUGBP Elav-like family member 2)
- PHLDA1 (pleckstrin homology like domain family A member 1)
- NABP1 (nucleic acid binding protein 1)
- RPLP1 (ribosomal protein lateral stalk subunit P1)
- PFN1 (profilin 1)
- SLC7A11 (solute carrier family 7 member 11)
- PCDH7 (protocadherin 7)
- CNRIP1 (cannabinoid receptor interacting protein 1)
- CMIP (c-Maf inducing protein)
- DPYD (dihydropyrimidine dehydrogenase)
- RASAL2 (RAS protein activator like 2)
- VIM (vimentin)
- RPS23 (ribosomal protein S23)
- RPLP2 (ribosomal protein lateral stalk subunit P2)
- MARCHF4 (membrane associated ring-CH-type finger 4)
- ZNF804A (zinc finger protein 804A)
- HMGA2 (high mobility group AT-hook 2)
- ZSWIM6 (zinc finger SWIM-type containing 6)
- RPL12 (ribosomal protein L12)
- MYL12B (myosin light chain 12B)
- POTEF (POTE ankyrin domain family member F)
- RPS19 (ribosomal protein S19)
- NFAT5 (nuclear factor of activated T cells 5)
- ANKRD28 (ankyrin repeat domain 28)
- RPS13 (ribosomal protein S13)
- CCND1 (cyclin D1)
- RPS21 (ribosomal protein S21)
- RPL28 (ribosomal protein L28)
- RPL38 (ribosomal protein L38)
- TPT1 (tumor protein, translationally-controlled 1)
- RPL34 (ribosomal protein L34)
- EHBP1 (EH domain binding protein 1)
- JMJD1C (jumonji domain containing 1C)
- HSPB1 (heat shock protein family B (small) member 1)
- RPL23 (ribosomal protein L23)
- BPTF (bromodomain PHD finger transcription factor)
- CUBN (cubilin)
- LOC102724023 (glutamine amidotransferase class 1 domain containing 3B)
- ANKRD12 (ankyrin repeat domain 12)
- RPL36 (ribosomal protein L36)
- POLR2A (RNA polymerase II subunit A)
- RPL19 (ribosomal protein L19)
- MAP1B (microtubule associated protein 1B)
- TSC22D2 (TSC22 domain family member 2)
- EDARADD (EDAR associated via death domain)
- RPS29 (ribosomal protein S29)
- TBCA (tubulin folding cofactor A)
- RPS16 (ribosomal protein S16)
- RPS24 (ribosomal protein S24)
- RPLP0 (ribosomal protein lateral stalk subunit P0)
- SRGAP1 (SLIT-ROBO Rho GTPase activating protein 1)
- DDIT3 (DNA damage inducible transcript 3)
- UAP1 (UDP-N-acetylglucosamine pyrophosphorylase 1)
- TRMT112 (tRNA methyltransferase activator subunit 11-2)
- SEMA3C (semaphorin 3C)
- EIF4G3 (eukaryotic translation initiation factor 4 gamma 3)
- EDN1 (endothelin 1)
- RPS15 (ribosomal protein S15)
- PHF14 (PHD finger protein 14)
- ATF6 (activating transcription factor 6)
- RPL32 (ribosomal protein L32)
- PCF11 (PCF11 cleavage and polyadenylation factor subunit)
- RPS5 (ribosomal protein S5)
- ITGBL1 (integrin subunit beta like 1)
- TEAD4 (TEA domain transcription factor 4)
- HMGA1 (high mobility group AT-hook 1)
- MSRB3 (methionine sulfoxide reductase B3)
- TGM2 (transglutaminase 2)
- INTS6 (integrator complex subunit 6)
- RIMS2 (regulating synaptic membrane exocytosis 2)
- CHCHD2 (coiled-coil-helix-coiled-coil-helix domain containing 2)
- ATN1 (atrophin 1)
- ANKRD17 (ankyrin repeat domain 17)
- RTN4 (reticulon 4)
- RPL5 (ribosomal protein L5)
- RPL11 (ribosomal protein L11)
- ERBIN (erbb2 interacting protein)
- NCEH1 (neutral cholesterol ester hydrolase 1)
- CCDC88A (coiled-coil and HOOK domain protein 88A)
- MAP1LC3B (microtubule associated protein 1 light chain 3 beta)
- LATS2 (large tumor suppressor kinase 2)
- CSMD3 (CUB and Sushi multiple domains 3)
- RPL27 (ribosomal protein L27)
